BF-94-NX85_0.01uM
Homo sapiens, Harmonizome dataset NIBR DRUG-seq U2OS MoA Box Gene Expression Profiles

Dose=0.01uM, Ipatasertib, AKT inhibitor targeting AKT1, AKT2, AKT3 (Novartis, 24788740)

Link: https://pubchem.ncbi.nlm.nih.gov/compound/24788740
Set type: drug perturbation
Association: gene-drug perturbation associations by differential expression of gene following drug perturbation
Measurement: gene expression by RNA-seq

Increased expression (5):
- RPS11 (ribosomal protein S11)
- EIF6 (eukaryotic translation initiation factor 6)
- RPLP2 (ribosomal protein lateral stalk subunit P2)
- ABHD14B (abhydrolase domain containing 14B)
- CFAP57 (cilia and flagella associated protein 57)

Decreased expression (38):
HLA-B, RBM39, ZWINT, TACR1, LZTS3, ELAVL1, PDPN, CNTROB, DHRS2, SENP5, CHD8, MRPS33, IPO11, NCAPD2, PRIM2, ZDHHC2, ERP44, SMOX, CALCOCO2, GPR161, TOP2A, COLEC12, AGBL5, IARS2, MTMR3,
PACS1, UQCRFS1, PAQR8, PSMC4, STK25, TOMM34, PDE6D, TANGO2, CAPN5, SPATS2, MGAT5, TIGD5, PMPCB
